Organism: Mus musculus
Source: Enrichr library HDSigDB Mouse 2021
Set type: gene signatures collected for Huntington's disease research
Resource: https://www.hdinhd.org/

Genes (34):
- Cd70 (CD70 antigen)
- Creld2 (cysteine-rich with EGF-like domains 2)
- Mal (myelin and lymphocyte protein, T cell differentiation protein)
- Hspb1 (heat shock protein family B (small) member 1)
- Dpy30 (dpy-30, histone methyltransferase complex regulatory subunit)
- Pfkl (phosphofructokinase, liver, B-type)
- Laptm5 (lysosomal-associated protein transmembrane 5)
- Hspa1a (heat shock protein family A (Hsp70) member 1A)
- Calr (calreticulin)
- Prxl2a (peroxiredoxin like 2A)
- Fam234a (family with sequence similarity 234, member A)
- Gpr17 (G protein-coupled receptor 17)
- Tnc (tenascin C)
- Myoc (myocilin)
- Pdlim2 (PDZ and LIM domain 2)
- Rab31 (RAB31, member RAS oncogene family)
- Ogn (osteoglycin)
- Emp2 (epithelial membrane protein 2)
- Tmem100 (transmembrane protein 100)
- Cyb5r3 (cytochrome b5 reductase 3)
- Nnat (neuronatin)
- Slc6a13 (solute carrier family 6 (neurotransmitter transporter, GABA), member 13)
- Fxn (frataxin)
- Ulk2 (unc-51 like kinase 2)
- Cib2 (calcium and integrin binding family member 2)
- Cpsf4l (cleavage and polyadenylation specific factor 4-like)
- Ccdc117 (coiled-coil domain containing 117)
- Rarres2 (retinoic acid receptor responder (tazarotene induced) 2)
- Rcsd1 (RCSD domain containing 1)
- Xbp1 (X-box binding protein 1)
- Pdia4 (protein disulfide isomerase associated 4)
- Fmod (fibromodulin)
- Rmdn3 (regulator of microtubule dynamics 3)
- Mkks (McKusick-Kaufman syndrome)

Set: Down-regulated Genes In Cerebellum Of Dox Treated FRDAkd Mice At 16 Wk GSE98790
Study: GSE98790
